BRD-A58924247_2-[(chloroacetyl)(4-methoxyphenyl)amino]-N-cyclohexyl-2-pyridin-3-ylacetamide_HA1E_6.0_h_10.0_um
Homo sapiens, Harmonizome dataset LINCS L1000 CMAP Signatures of Differentially Expressed Genes for Small Molecules

Set type: small molecule perturbation
Association: gene-small molecule associations by differential expression of gene following small molecule perturbation
Measurement: gene expression by L1000 assay

Increased expression (105):
1060P11.3, ADM, AGAP1, AKR1C1, AKR1C2, AQP1, ARHGEF2, ATF3, BAG3, BNIP3, BNIP3L, CALCA, CASP7, CCNL1, CD55, CDKN1A, CDKN1C, CFD, CHI3L1, CHMP1B, CMAHP, COL9A2, COL9A3, COXFA4L2, CXCL6,
CXCL8, DDIT3, DDIT4, DNAJB1, DUSP2, DUSP5, EGR1, ELOVL5, EZR, FGFR1, FOLR1, FOSB, GAL, GAREM1, GDF15, GEM, GLUL, HILPDA, HK2, HSP90AB1, HSPA1A, HSPA6, HSPD1, HSPH1, IGFBP2,
IGHMBP2, INSIG1, ITM2A, JUN, KDM3A, KLF4, KLHL21, KLHL24, LGALS8, MARCHF6, ME1, MLLT11, MMP10, MMP3, NDRG1, NEAT1, NFIL3, NPC1, NR4A1, NR4A2, NRIP3, NUP58, OGA, OLFML2A, P4HA1,
P4HA2, PCSK1, PER1, PLTP, PMAIP1, PPP1R15A, RAPGEF2, RGCC, RNF167, RNMT, RUBCNL, SCD, SEL1L3, SERTAD2, SIK1, SLC38A1, SST, STC1, STC2, STX1A, TBX2, TENT5A, TFF3, TNFAIP3, TNFAIP6,
TRIB3, TSC22D3, UGDH, VEGFA, ZFP36

Decreased expression (95):
AASDHPPT, ABHD10, ACOT9, ADD3, AFP, ANPEP, ANXA3, ARL6IP5, ATF1, BEX1, C2CD5, CBR3, CCNA2, CCNF, CD24, CDCA4, CDKN1B, CMC4, COG2, COL1A2, CRYBG1, CTSB, DCK, DDX10, DERA,
DKK1, DKK3, EBAG9, EPB41L4B, ERLIN1, FBLN1, FEN1, FTSJ1, FUCA1, FZD7, GSPT2, H4C3, HOXA10, HOXA5, IARS2, IGFBP4, IL27RA, IMP3, ITGAE, JADE2, KLHL9, LTBP1, MANSC1, MEIS2, MGAT2,
MGP, MGST2, MRPL15, MRPL34, MSH2, MSRB2, NNMT, NOP16, NR2F6, NREP, OLFM4, PAK1IP1, PCNA, PCTP, PDGFC, PGRMC2, POLE2, POSTN, PPP3CA, PRDX4, PRPF4, PRSS23, PSPH, PSRC1, RRS1,
S100A8, SEPHS1, SPARC, ST6GAL1, SULF1, TFAP2A, THBS1, THY1, TM4SF1, TNS3, TRAPPC4, TRIM14, TSPAN4, TST, UBR7, UMPS, USP13, VCAN, WDR3, ZNF185
